Pancreatic Endocrine Islet Specification GSE144953 1
Mus musculus, Enrichr library RNAseq Automatic GEO Signatures Mouse

Study: GSE144953
Set type: genes differentially expressed between conditions of a GEO RNA-seq study

Up-regulated or higher (250):
1810009J06Rik, Abca6, Abca8a, Abcc3, Abcc6, Actg2, Adam12, Adamts8, Aebp1, Aff3, AI467606, Aldh1a3, Arsa, Arx, Asb2, Asb4, Atn1, Atp1b2, Axin2, B4galt1, Bahd1, Baiap2l2, Bcat1, Bgn, Btbd3,
C1qtnf6, C3, C4b, C8b, Cacnb1, Cadm4, Calml4, Ccdc90b, Ccl11, Cd7, Cd74, Cdan1, Cdhr2, Cggbp1, Chrm4, Chst14, Chsy1, Cldnd1, Clec10a, Clic5, Clip2, Cmklr1, Col1a2, Col4a5, Coro1a,
Cped1, Ctdsp2-ps, Cthrc1, Cxcl10, Cxcl12, Cygb, Cyp1b1, Cyp2d22, D630003M21Rik, Dpp6, Dsc3, Dse, Dsel, Dtx1, Dynlt1b, Ebf2, Ednra, Efnb1, Efnb2, Egflam, Ehd3, Emilin2, Entrep3, Erbb2, Fam107b,
Fam111a, Fcgr1, Gabbr1, Galnt10, Galnt13, Gas7, Gch1, Gdpd2, Gfra2, Gja4, Gli1, Gm11868, Gm15429, Gm15459, GM20425, Gm28438, Gm4744, Gm6139, Gpr153, Gpr83, Grem2, H2-Ea, H2af-ps2, Hapln1, Hhex,
Hlx, Hoxc6, Hsd11b2, Ifi202b, Ikzf1, Il2rg, Insc, Insyn1, Irgm2, Islr, Itpripl2, Jph2, Kcna2, Kcna6, Kcnc2, Kctd12, Kirrel3, Kitl, Klhl4, Laptm5, Lats2, LHFP, Limk1, Loxl4, Lrrc8a,
Lrrc8c, Lrrn1, Lta, Ltb, Ltbp1, Lum, Lyz2, Mab21l2, Magee1, Mal, Mapk7, Marveld1, Medag, Mfap2, Mfsd1, Micall1, Mmp2, Mmp9, Mn1, Mrtfa, mt-Atp8, mt-Nd4l, Mag, Myo1f, Nab2,
Ncf4, Nckap1l, Ndn, Nfic, Nfix, Nfkbie, Nfya, Ngfr, Ntrk1, Olfml2b, P3h1, Palld, Pam, Parvg, Pcdhgc3, Pcp4, Pheta2, Phf21b, Pi15, Pip4k2b, Pla2g4a, Plbd1, Plekho2, Poglut3, Rbp4,
Ppp1r17, Prickle1, Prickle2, Prmt2, Prss23, Prss35, Prx, Ptafr, Ramp2, Rara, Rarg, Rarres1, Rassf8, Rcn1, Rgs5, Rnaset2a, Rnf19a, Rpl3-ps1, Rps13-ps1, Rps18-ps3, Rspo3, Rusc2, S1pr2, Samd1, Sav1,
Scd1, Scn9a, Scoc, Sdk1, Sema3b, Sema5a, Serpina3g, Serpinb6b, Serpinf1, Sh3bgrl, Sh3bp1, Sh3gl3, Slc12a4, Slc16a2, Slc45a3, Smo, Sorcs2, Sord, Spock1, Spon1, Sst, Stfa1, Tac1, Me1, Tent5a,
Tgfb2, Tgfbr2, Thbs3, Tmem123, Tmem151b, Tmem158, Tmem64, Tnfaip8l3, Tpm3-rs7, Trarg1, Trpa1, Tshz2, Tspan8, Tyro3, Ulk2, Unc5cl, Vash1, Vgf, Vps26b, Zfp251, Zfp423, Zfp521, Zfp862-ps, Zfp949, Zfyve1

Down-regulated or lower (249):
1700028J19Rik, 1700034J05Rik, 1700128F08Rik, 4932414N04Rik, 5830417I10Rik, 9930111J21Rik2, A1cf, A330044P14RIK, A630073D07Rik, A730049H05Rik, AC132444.6, AC182748.2, AC182748.3, Akap9, Aldh1b1, Alg6, Alg8, Alox5, Ap1s3, Atm, Atrx, AW822252, B130006D01Rik, Baiap3, Bicd1,
Birc6, Bltp1, Bmal2, Bod1l, Brwd1, C920009B18Rik, Caps2, Ccdc107, Cd3d, Cenpf, Cenpv, Cep290, Cep63, Ces2b, Cfap144, Chd2, Cimip5, Clca3a2, Cpa6, Creb5, Cspp1, Cyb5r4, Ddx55, Cr2, Dhrsx,
Dnah11, Dnah14, Dync2h1, Eif2ak2, Erdr1x, Esf1, F10, Fam151a, Fam229b, Fat1, Fat2, Faxdc2, Ffar2, Fgd4, Frem2, Fryl, Frzb, Gcnt3, Gfm2, Glb1l2, Glp1r, Glrb, GM10025, Gm10108, GM10718,
Gm11879, Gm11960, Gm12346, Gm12895, Gm12896, Gm13722, GM15662, Gm15737, Gm16223, Gm17131, Gm17132, Gm17137, Gm17205, GM17420, GM17571, Gm18422, Gm18716, Gm20449, Gm20482, GM20699, Gm21244, GM21750, Gm21769, GM21833, GM21897,
GM21962, Gm3052, Gm37102, Gm37515, Gm37601, Gm42669, Gm42718, Gm42785, Gm42857, Gm42927, Gm43213, Gm43498, Gm43540, Gm43743, Gm43960, Gm44578, Gm44715, Gm44984, Gm45038, Gm45105, Gm4791, Gm5108, Gm5316, Gm5537, Gm5784,
Gm6211, Gm6483, Gm8225, Gm9670, Golgb1, Gpatch4, Gpr119, Greb1l, Grk4, Gstm3, H2-K1, H2-Q2, H2-Q7, H2ac6, H2bc3, H2bc4, H3c2, H4c4, Has1, Herc1, Herc2, HIST1H2AP, Hmcn1, Hsd3b2, Igfals,
Il20rb, Ins2, Insyn2a, Ivd, Kmt2c, Kpna2, Lars2, Lpp, Lrba, Lrrc7, Mcmdc2, Mdm4-ps, Mdn1, Mid1, Mkln1, Mmp12, Ms4a4b, Muc3a, Muc4, Muc6, Mycbp2, Nbea, Nbeal1, Noxa1, Nr6a1,
Or51ab3, Pacc1, Paqr3, Paqr5, Pclo, Phykpl, Pign, Pigu, Pikfyve, Pim3, Pitpnc1, Pkd2l2, Pot1b, Prkdc, Prl8a1, Prom2, Lars1, Rdh1, Reg2, Ret, Rev3l, Rnaset2b, Rnf213, RP23-402O17.1, RP23-417L14.6,
Rpgrip1, Rpia, Rps11-ps1, Rps18, Rps2, Rsph3a, Serpina1f, Skint4, Slc16a5, Slc16a6, Slc7a2, Sltm, Smok4a, Stk38l, Strbp, Styk1, Sucnr1, Syndig1l, Syne1, Syne2, Taf15, Tagap1, Tigit, Tmcc1, Tmem131l,
Tmem245, Tmem38b, Tmem54, Tmem72, Tmprss11b, Tpm3, Trip11, Ubn2, Ubr4, Upf3b, Usp34, Utp14a, Utrn, Vmn1r58, Vps13a, Vps13b, Vps13c, Vps13d, Vwa5b1, Wdr46-ps, Xrn1, Zbtb37, Zfp213, Zfp488
